# K562_Valproic acid sodium salt_1µM_24h

Organism: Homo sapiens
Source: Harmonizome dataset Sci-Plex Drug Perturbation Signatures
Set type: drug perturbation
Association: gene-drug perturbation associations by differential expression of gene following drug perturbation
Measurement: gene expression by RNA-seq

Valproic acid sodium salt 1µM perturbation in K562 cell line at 24h timepoint (Sci-Plex)

Increased expression (500):
SRPK2, DIAPH3, ARHGAP6, EPB41, SMYD3, GSE1, NIPBL, FOXP1, DHRS3, RERE, PARD3, CDKAL1, ANKRD17, AMBRA1, SET, SCAF11, BMAL2, SEC31A, CHST11, TTC28, SPATS2, TCF12, ZFAND6, EZH2, RCOR1,
YARS1, VKORC1L1, NEK7, ADGRV1, TRAP1, PCM1, PTH2R, SMIM44, CELF1, GRB2, PTP4A2, ZNF609, ARID1B, CHD1, PHACTR4, LMNA, KHSRP, HERC1, CUL1, TJP1, SMCHD1, ASXL2, KMT2C, USP3, GABRG3,
TXNIP, DCAF7, RAB1A, CENPE, FBXW7, LMAN1, HIC2, RBBP6, KIF2A, SPC25, KIAA1958, HIRA, OSBPL8, ITSN1, NCOR1, RB1CC1, NEDD4, RAP1A, PRKAR2B, MAP2K1, EPHB6, RAB11FIP3, STAT5B, CMC2, KSR1,
DNAJB14, PPP2R5C, PDE8A, AHI1, UBN2, USP6NL, NFIA, RPS6KA3, MSI2, ABL1, SREK1, H2AC6, ACSM3, SESN2, SLC25A13, PIP4K2A, RPL32, GATAD2B, TIAL1, ACADM, HDAC2, SORCS1, CEP350, AIG1, CNKSR3,
SIK2, ORAI2, TBCK, MTDH, TCF7L2, HECTD1, SMC3, GOLGA4, SMC4, ELAVL1, RNF121, CLSPN, PDE7A, VPS51, EIF2AK4, PLAGL1, SDCCAG8, NCAPG, LIN54, PICALM, POU2F1, ARHGEF12, BDP1, BRD4, PAIP2,
PRKCA, MYO9B, SON, LRPPRC, SEMA3C, RPS3, PTTG1IP, ROBO2, PPP6R3, GLG1, RLF, PDSS2, HS2ST1, VPS41, DNAH14, HNRNPU, STIL, KRT19, BTAF1, SETD5, SLC3A2, ZMYND8, SORT1, RPS16, BRAF,
RBM39, TFRC, SRSF10, BTBD1, DNAJC11, WASL, SGO1, ARID4B, SULF2, OXCT1, DNMT1, BCLAF1, QRICH1, BAZ1B, KDM2A, FRS2, VHL, ARPP19, SRRM2, FUBP1, ACTG1, LRRC4B, CTCF, RNF24, LUC7L3,
MAP4K5, DPY19L4, ACO2, NT5C3A, NFAT5, RNF111, MTCL1, COG7, RIC8B, RHOA, BCL2L1, CKAP5, AFDN, GDI2, MACF1, SACK1A, NUDCD1, CHD4, SPIDR, SPATS2L, STIM1, CSNK1A1, NUP160, HACE1, UBE2N,
STK38, TTBK2, CLASP2, PKN2, DFFA, NMU, AVL9, ARIH1, CEP95, MTOR, WT1, MOCOS, SMARCA4, DOCK2, FLNC, DGKH, MAP3K2, SCAI, MIA3, PCYOX1, NR6A1, GYPC, UBE2D2, XPO1, ZNF292,
RAD23B, BAZ1A, YAF2, CHFR, WDR12, KANSL1, CRKL, ZNHIT1, CBL, AKR1A1, RAI14, TPR, MYH9, NUP214, MTPN, BPTF, SETX, DMD, ATP5F1E, RARS2, TMED8, UQCC1, ATRX, SETD2, LCORL,
BOD1L1, CUL5, TAPT1, SMC1A, NCAPG2, UBE2D3, BTRC, PNPT1, GOLPH3L, ARHGAP4, CNOT6, PRIM1, HM13, CLCN3, USP47, TANGO2, TMEM59, STX8, TFPI, SERPINB6, TUBA1B, DESI2, MAPK8, RTN4, DHDDS,
PHAF1, RAPGEF2, DDIT4, TASP1, NCOA6, FYCO1, NBEAL1, CDCA2, PUM3, SLC38A6, CDK4, KANSL3, RAB11FIP1, LTAP1, ATAD5, AP1S2, USP53, RTN3, TUT7, GORASP2, RSBN1L, GPBP1L1, VIM, DCP2, CDC27,
PIK3CB, PPP5C, LYN, PHIP, WNK1, TESK2, PTPN2, TSC22D2, STK17B, USP4, SLC19A1, GSPT1, SLC25A16, TP63, HCFC1, EML4, SAMD1, USP15, CAPNS1, APLP2, DENND5B, ANXA11, RTCA, ARPC5L, ATM,
ATP2B1, NOL10, ADD3, PDXK, NDC80, CEP76, CHCHD2, ANKRD23, AXIN1, NUP54, PRKN, NAA35, YWHAE, EPC1, C3orf38, H4C3, GPANK1, CDK8, RNF38, TMCC1, PDCL2, SAMD4A, RNF138, SRSF4, SLC25A33,
TRIM33, ATF6, FAM222B, DPY19L3, SLC25A37, ZYG11B, FAM171A1, GOSR1, DLC1, HSPB1, GATB, PRIM2, CEP85L, AK4, HIPK1, KAT6A, UBAP2, PIP5K1B, GNB1, SMG6, GABPB1, ANAPC10, CAPRIN1, RRP12, LONRF2,
RHEB, G3BP2, SSH1, USP8, EXOC6B, MRPL37, ERBIN, CDC16, TET2, RRM2B, SERINC5, PSPC1, ODR4, RAD23A, MEGF9, ZFR, HNRNPR, KMT2E, CLTC, USP24, BID, ZC3HAV1, RBM15, TRIM27, ELF2,
PTPRJ, NUFIP2, IARS1, PDE4D, ADAMTS6, CNOT8, TLK1, ABI1, UCK2, USO1, PIK3C2A, RTF1, DENR, OS9, DAGLB, YIPF2, GIGYF1, ARL8B, PRR12, CPPED1, TBCE, STK24, TP53BP1, NPEPPS, PPRC1,
ING5, TRPS1, KCTD13, SRSF11, ZDHHC3, STX2, GNS, PIGB, BCL7A, FBXO34, AHDC1, TMPO, CALN1, CDK5RAP2, AP2B1, DEGS1, XPO7, CTDSPL, GOLPH3, KCNQ5, FLT1, DHRS7B, CDH12, BRD1, FUBP3,
TCF20, WDHD1, FNIP2, ISG20L2, EIF2S1, PRKCI, GATA2, NDC1, CDC73, ZNF678, ZNF655, LSM14A, MCF2L2, CLASP1, MICOS10, AHCYL1, HERC3, BTG1, BTG2, DNAH8, CCM2, SEL1L3, RYBP, ARMC8, TRIM13,
GULP1, PIEZO1, CCND3, AGFG1, TCF25, RPAP2, KMT2D, CPEB4, CAMKK1, SMARCC2, YARS2, EEFSEC, IMMP1L, RNF185, KPNA1, CENPN, GNA12, KTN1, ARK2N, NUDT3, TPX2, YTHDF1, SAPCD2, AFG3L2, UIMC1

Decreased expression (500):
ST6GAL1 PRKDC STXBP5 ZFPM2 GAPDH FGF13 FHIT HBG2 DARS1 TAF15 ATG7 FDPS PSMA1 MCAM ABCC4 CENPF GART GDA AGAP1 DNM2 GNPDA1 NIBAN1 P4HA1 VTI1A HBG1
TMEM135 MYO1D CMIP HBE1 ZEB2 MUSK UBE3C P4HB DOCK8 SIPA1L1 LTBP1 TAC4 DIAPH1 EPS15 PHC3 SLC39A11 RPL28 UBR5 EXOC4 PPIB SPG11 TBCA NCAM2 SUPT3H SCARB1
GNGT1 RSRC1 CCNY HSPA5 SSBP3 PSMD5 CCT3 DNAJC1 THADA ZBTB11 PRKCB ITFG1 SLC2A3 BCOR ARL15 WARS1 ANTXR2 RASSF3 CYRIB MCU SCD RFX3 UBL4A MCM7 RABGAP1L
GOLGA2 THOC2 IMMP2L NUP210 NBAS MAP3K5 PHKB HDAC8 FAM193A TFCP2 ROCK2 VAPA TGOLN2 HDLBP STAG2 TTC3 RPL15 DDX56 HMBOX1 EXOC6 PLD3 KCTD20 MVD ENPP3 GALNT5
ZNF207 PARK7 DNMT3B SOS1 RPS8 UQCRH LRBA AGPAT3 FBXO17 PFKFB3 AGL RUNX1 ATXN2 SGMS1 PTPRA ALDH1A2 GPC5 NSRP1 PPIP5K2 TTC7B SYNGAP1 POGZ P2RX1 FBXO42 UBE2R2
SFXN5 PHF20 MFGE8 SCN9A STRIP2 EIF2AK2 MICU1 ETNK1 RANBP1 BTBD7 MAP4 PHTF2 ST3GAL3 RORA AMOTL1 GLO1 NUMB NRIP1 SERPINA2 UBA2 MRPL13 RELN ARID3A AMMECR1 RPL30
TNPO2 RPRD1A MLXIP TPI1 EMC3 ATG10 TIMP1 OSBPL3 TRAK1 CPED1 RNF216 SPPL3 ASCC3 EFTUD2 ATF7IP2 NRDC PPP4R3A MGA SASH1 PCNX4 NKTR PGRMC2 MTF2 FBXL20 XPR1
RPN1 WSB1 CBR4 CCAR1 PROS1 RPS27 N4BP2L2 ENKUR KIF13A POTEF KLHL22 ZNF562 GLUL BCAT1 DENND4A SSR3 SSR4 HEATR1 RPL18 MIB1 KIDINS220 ORC5 RPL37 SEMA4B TAF3
LDAH VCL PRC1 DYNC1LI2 MRTFB TNIK ZBTB38 TGFBR3 AKAP11 ZNF124 KPNB1 HEPH NUP107 TMEM248 PSMD8 ATP5MC3 ATP2A2 ACOD1 CASK SUPT6H USP48 CDC45 HIP1 ARMH3 RCC1
GSK3B GNAQ PPP2CB PRPF40A KAZN RBBP4 SRGN QSER1 RPL35 MFN2 H2AZ2 EIF4G1 ELOVL5 MYO18B SLC6A8 SOX6 UBE3D ARFGEF2 BRCA1 HADHA CDK17 UBE2Z EIF4G3 GON4L TRAPPC12
MEIS2 DHX15 RALGAPA1 HBZ CCDC137 SMG1 RHD RAI1 TANC2 MIPOL1 IGF2BP2 HECTD4 ENO1 MYH10 MBD4 NAA50 TSR1 CHD9 PPP6R2 UBE2O CBFA2T3 TAOK1 DDX17 SLC25A2 YTHDC2
TUBB4B NFATC2IP YWHAB ACAD10 PTK2 PHF3 OGDH MDN1 GFOD1 MRPS25 CNOT4 ABHD2 ETFA RAB3GAP2 ZC3H4 DGCR8 JAK1 SEMA3A DSTYK MED13 C16orf95 EIF2S3 INPP5B E2F3 ZNF710
MTCL2 CNOT10 CCDC93 SLCO2B1 SH3GL1 ATP6V0E1 PHF19 TFR2 VPS50 CDC25C KIFC3 XRN2 ANK1 NEDD4L SLC7A11 SLC9A7 TOM1L2 NOP56 ZCCHC10 BLVRB NSUN6 FANCD2 TASOR2 ACACA AEBP2
TFF1 HMGA1 SPAG9 CERS6 CCDC88A GCN1 B4GALT5 NF2 TOR1AIP2 SLC7A6 CFAP36 TBL1X ACIN1 ZNF782 TLN1 ARHGAP18 GTF3C2 F8 APPBP2 PIGG DIP2B METTL16 PFKL RNF10 EIF5B
CEP83 UTP20 RDX MYO18A WDR44 ZNF445 C6orf89 RPL7A UBAC2 XRCC6 RPL31 ZNF789 AHSA1 SND1 PTRH2 AOPEP NEK9 TRRAP THEM4 FCHSD2 MGRN1 ZNF326 HLCS VIRMA CHPT1
ACTN1 ZBTB7A SELENOI SQSTM1 CMTM4 ATP2A3 FUCA2 METTL2A FOSL1 ARHGAP24 MSN COXFA4 TTC27 STAT2 ZFYVE9 ANKFY1 MYO19 IMMT SSX2IP ZCCHC8 HNRNPM TPST2 SH3BGRL3 LIMD1 ABCB7
SNRNP70 MAPDA STYXL1 AZIN1 ASL CPAP TFB1M SNU13 TCAIM CREB3L1 ZNF804A RBM14-RBM4 TAF2 QSOX1 EMSY CSTPP1 ZFPM1 GGA1 NCOA4 ABHD18 CEP152 GIGYF2 DST COX6A1 TIMM23
PBK PIGU TBC1D5 NDUFV1 RPL27A VDAC2 CRPPA TEX10 GAN PUS7 MSL2 SPCS3 INO80 CTSB SMARCA2 RNF2 SQLE VPS37A SIL1 IDE HMGXB3 UPF2 ACSF3 CR1L VPS13B
ZGRF1 CPSF2 SSX3 RRM2 HLTF CFAP70 MAPK8IP3 TOX4 SNX3 DSCC1 NT5C2 CAMKMT NIPSNAP2 NLN CDK13 COX7A2 MTA3 HPS5 SLC20A2 CCNI MED25 RPL7L1 MYDGF RABEP2 USP45
PTPRS WDR59 CCDC88C TMEM167A USP7 XBP1 SLC38A10 CARS1 PSMC2 POLA1 CHMP4B NSUN2 RPL6 IST1 SLC11A2 MCPH1 NUMBL UBB KMT5B BAIAP2L1 PRR14L MORC3 MRS2 CDC42BPB ATIC
